Gene list: NCOA1
Species: Homo sapiens
Database: Harmonizome dataset LINCS L1000 CMAP CRISPR Knockout Consensus Signatures
Description: nuclear receptor coactivator 1. The protein encoded by this gene acts as a transcriptional coactivator for steroid and nuclear hormone receptors. It is a member of the p160/steroid receptor coactivator (SRC) family and like other family members has histone acetyltransferase activity and contains a nuclear localization signal, as well as bHLH and PAS domains. The product of this gene binds nuclear receptors directly and stimulates the transcriptional activities in a hormone-dependent fashion. Alternatively spliced transcript variants encoding different isoforms have been identified. [provided by RefSeq, Jul 2008] (NCBI Entrez Gene Database, 8648)
Link: https://ncbi.nlm.nih.gov/gene/8648
Set type: gene perturbation
Association: gene-gene associations by differential expression of gene A following perturbation of gene B
Measurement: gene expression by L1000 assay

Increased expression (250):
TXNDC9 SDC2 ESR1 MATN2 NFKBIE SERPINA1 MGP UCP2 ZNF589 FABP1 PTCH1 ID1 ST6GAL1 PLK1 PLN ADAMDEC1 MYO5C SCUBE2 HACD3 SORBS1 ACTG2 ELP1 CAV1 MYH11 TFF3
CSF2RB ATAD2 SLC24A3 CPE EPHB2 CBS STEAP3 SLC39A6 PTGER3 CXCL9 ZBTB20 TNC FILIP1L FBP1 MYBL1 MPPED2 DEK TRPS1 KIF14 SERPINF1 FZD6 FIS1 CD14 NCAM1 FGL2
SFRP1 RHOBTB3 ELOVL2 CDC20 DPT SYNM DCPH1 CST3 HHEX LRIG1 CDO1 NACC2 ENOPH1 SAMD4A PDE3B PDGFC MNAT1 BCHE MMP12 HNRNPA3 SMARCA1 OLFM1 HAT1 IRS1 SNX1
CCL19 SLC29A1 ZBTB1 DEFA5 IQGAP2 FOXF1 DMD MT1E REG3A OIP5 ACKR3 NCAPD3 SMTN ANKRD10 KLHL23 ALDH1A3 MAOA SCD IFRD2 ADH1C FXYD6 CNTN1 NIBAN1 TMT1A CYP2B6
NAT1 SERPINA3 TENM1 CROCCP2 PLTP SORD SMC2 KIF11 KANK2 DUT MMP9 CPQ PFN2 C7 CD302 GPRASP1 ANP32A IGF1 ARHGEF40 CPB2 POLE2 SRSF1 TFDP1 ALOX5 CCNA2
LPP NKTR TBC1D16 LYZ MS4A4A GBA1LP ADAMTSL3 HOXA11 NDC80 TENT4A GOLM1 KIF15 GNG10 AGR2 TRIP13 ATP1A2 SERPINA6 KMT2A TMSB15A MTHFD1 ACSL5 HNMT XPO7 DLGAP5 IL17RB
MS4A6A BLTP2 PRDX2 GATA2 SLC38A1 KCNMB1 SETBP1 PCLAF APIP FANCI TMEM176B OLFM4 ZCCHC24 HELLS PNN ARG2 ANKMY2 RSBN1 DCHS1 ZW10 TBC1D9 ASPM PPP1CC FZD5 ELK3
CEP55 EIF5B TCF7L1 SAA4 HMGB1 ASF1B THAP11 WDFY3 IGFBP5 PLA2G2A SKP2 GINS2 NEMP1 ADGRL2 DIXDC1 PLOD2 ASPN RPIA GNAS SLTM TOP2B MCM7 CSF1R CP IARS2
TNS1 FAM120A RARRES2 MECOM HMGB3 LRP5 VSIG4 BUB1 TM6SF1 DHFR BHMT2 MTCL2 PAK2 RAD23B KRT20 CENPE ANP32E TNS3 NES NR1H3 DCXR TCF12 LMNB1 SDC3 AGPAT5
KCND3 PNISR COL9A3 SNX4 CADPS2 CKAP2 SRSF4 TYROBP NPY1R NR2F2 NOVA1 SNX7 IPO5 DEPDC1 HAPLN1 SORL1 C1QB NCAPH KLRB1 CNNM3 CDKN2C CHIT1 EOGT STARD13 MEOX2

Decreased expression (249):
S100A7, SLPI, CSTA, TM4SF1, KRT7, IFI27, SERPINB2, KRT14, KRT5, MAP7, S100A8, HOPX, SLC2A3, PDZK1IP1, CDKN1A, ATF3, ADI1, HSPA1A, DSP, AQP3, PERP, CEMIP, RGS4, INHBA, LTF,
SCGB1D2, PPP1R15A, SLC1A1, ETFB, PLXNC1, FOSL2, AMDHD2, F2RL1, PITX3, S100A9, YBX3, BBOX1, FOLR1, DIPK1A, KLK5, PLK2, CRIP1, CXCL8, SAT1, ISG20, SCGB2A1, KRT17, RRAGD, TYRP1, THBS2,
EMX2, MAP4K4, CLCA2, KRT6B, PIP, BICC1, CALML3, IFI44L, DDIT3, CRYAB, CRISP3, GNG11, IFIT3, ECM1, ADAMTS1, HMOX1, KLK7, COL11A1, CA12, CYCS, CRCT1, IFI6, GJA1, CALML5, KRT19,
SPRR2B, SLC7A11, DUSP1, TFAP2C, KRT6A, ZDHHC11, TACSTD2, KLF6, DCLK1, PI3, FMO1, UCHL1, KRT16, HSPB1, KRT15, CHAC1, EPHB6, SPINK5, EGFL6, IFI44, PRSS3, PRAME, LSP1, SLURP1, SCEL,
KYNU, PRUNE2, NVL, TAX1BP3, CD74, FTH1, MORF4L2, KLF2, ABHD4, LXN, TUBB2A, KLHL24, GPNMB, ALDH3A1, UBE2L6, COG7, SLC16A6, FGFR1, KLF4, SPATA20, CXADR, FKBP11, PDLIM2, SLC12A8, ADM,
PPFIBP1, GATA6, TIMM9, SLC15A2, SRPX, CAPN3, KRT10, MX1, SPINT2, DCT, CRISPLD2, CCNB1IP1, HSPA6, PCSK1N, TUBA4A, SCGB2A2, TRIM29, ALOX5AP, SNAI2, HLA-DRB1, ABHD6, SNAP25, IL1RN, COMMD3, TCN1,
SORBS2, HS2ST1, SLC38A2, SPRR1A, GUCY2C, COX7A2L, LY96, P3H2, RRAGC, PLIN3, CLDN10, BAMBI, SH3GLB1, YPEL5, OPN3, STEAP1, GOLT1B, CD36, EREG, MGAM, LYPD3, MBL2, CD52, ALCAM, CD55,
DDIT4, SERPINE2, FLRT3, NTRK2, MYRF, TRIM16, SLC67A1, PMAIP1, MVP, RABGAP1L, MAST4, BCL2A1, BCL11A, MAL, SPRR1B, TUFT1, CREM, IKZF1, IRF7, TPPP3, CYB5A, PFKM, LMCD1, BIN1, MLPH,
IFI35, GADD45A, DNAJB1, ALDH3B1, SPINK2, SERPINB1, NAV3, AKAP12, DUSP10, ATP6V1E1, SKAP2, CST6, RALA, ATOX1, DCN, MGST2, HLA-DRA, HIGD2A, ATP8A1, KLK11, ADAM12, PHACTR1, THY1, S100A12, FOSB,
JOSD1, GALC, PLIN2, NAMPT, TRAF3IP2, QPRT, KAZN, CD58, DENND5A, NID2, SLC3A2, EIF2S3, VEGFC, RAP1GAP2, ATP2B1, IFI16, SUPV3L1, ENC1, SKIC8, FXYD2, IER5, SLIT1, TOM1, H2BC5
